# CPC017 HEPG2 6H-clomid-10.0

Organism: Homo sapiens
Source: Enrichr library LINCS L1000 Chem Pert
Set type: genes differentially expressed after treatment with a drug or compound
Resource: https://clue.io/

Up-regulated or higher (44):
- ACO2 (aconitase 2)
- ADH5 (alcohol dehydrogenase 5 (class III), chi polypeptide)
- AICDA (activation induced cytidine deaminase)
- ANO2 (anoctamin 2)
- ATP1B1 (ATPase Na+/K+ transporting subunit beta 1)
- BATF (basic leucine zipper ATF-like transcription factor)
- BAX (BCL2 associated X, apoptosis regulator)
- BRAP (BRCA1 associated protein)
- BTF3P11 (basic transcription factor 3 pseudogene 11)
- C2CD2L (C2CD2 like)
- CACFD1 (calcium channel flower domain containing 1)
- CACYBP (calcyclin binding protein)
- CALY (calcyon neuron specific vesicular protein)
- CBFA2T2 (CBFA2/RUNX1 partner transcriptional co-repressor 2)
- CDC14A (cell division cycle 14A)
- CLPX (caseinolytic mitochondrial matrix peptidase chaperone subunit X)
- CPNE6 (copine 6)
- DNAH3 (dynein axonemal heavy chain 3)
- DNAJC6 (DnaJ heat shock protein family (Hsp40) member C6)
- DNASE1L2 (deoxyribonuclease 1 like 2)
- DSG2 (desmoglein 2)
- EP400 (E1A binding protein p400)
- EPB41L1 (erythrocyte membrane protein band 4.1 like 1)
- FAM234B (family with sequence similarity 234 member B)
- FPGS (folylpolyglutamate synthase)
- GNB5 (G protein subunit beta 5)
- GUCY1B1 (guanylate cyclase 1 soluble subunit beta 1)
- GUCY1B2 (guanylate cyclase 1 soluble subunit beta 2 (pseudogene))
- HUS1 (HUS1 checkpoint clamp component)
- IFT122 (intraflagellar transport 122)
- KCNK5 (potassium two pore domain channel subfamily K member 5)
- KRIT1 (KRIT1 ankyrin repeat containing)
- LILRA2 (leukocyte immunoglobulin like receptor A2)
- NAXD (NAD(P)HX dehydratase)
- PPWD1 (peptidylprolyl isomerase domain and WD repeat containing 1)
- PRKCI (protein kinase C iota)
- PRPF18 (pre-mRNA processing factor 18)
- PTPN22 (protein tyrosine phosphatase non-receptor type 22)
- TAF1D (TATA-box binding protein associated factor, RNA polymerase I subunit D)
- VCAM1 (vascular cell adhesion molecule 1)
- VIPAS39 (VPS33B interacting protein, apical-basolateral polarity regulator, spe-39 homolog)
- ZNF821 (zinc finger protein 821)
- ZNF83 (zinc finger protein 83)
- ZNF862 (zinc finger protein 862)

Down-regulated or lower (14):
- BEX4 (brain expressed X-linked 4)
- TBP (TATA-box binding protein)
- CRYGC (crystallin gamma C)
- CDC40 (cell division cycle 40)
- DECR2 (2,4-dienoyl-CoA reductase 2)
- P2RY13 (purinergic receptor P2Y13)
- SERPINA6 (serpin family A member 6)
- ASPH (aspartate beta-hydroxylase)
- OR10J1 (olfactory receptor family 10 subfamily J member 1)
- KCNJ12 (potassium inwardly rectifying channel subfamily J member 12)
- CRYGB (crystallin gamma B)
- TDRD3 (tudor domain containing 3)
- TBC1D1 (TBC1 domain family member 1)
- CACNB1 (calcium voltage-gated channel auxiliary subunit beta 1)
